STX2
Homo sapiens, Harmonizome dataset CM4AI KOLF21J CRISPRi Gene Perturbation Atlas

syntaxin 2. The product of this gene belongs to the syntaxin/epimorphin family of proteins. The syntaxins are a large protein family implicated in the targeting and fusion of intracellular transport vesicles. The product of this gene regulates epithelial-mesenchymal interactions and epithelial cell morphogenesis and activation. Alternatively spliced transcript variants encoding different isoforms have been identified. [provided by RefSeq, Jul 2008] (NCBI Entrez Gene Database, 2054)

Set type: gene perturbation
Association: gene-gene perturbation associations by differential expression of gene A following perturbation of gene B
Measurement: gene expression by RNA-seq

Increased expression (227):
EFHB SACK1A SLC26A1 SERPINA10 SLC46A3 LRRTM2 CELF6 PLIN1 MUC6 DCAF4L2 OR1A1 SLC6A2 SLC6A7 TXLNB HINT3 DDX43 LBHD1 USH1G SRPX2 ELF4 SLC6A18 GGNBP2 SOX1 PDE6A NDST4
PCDHB6 NCF1 DEFB124 TDRD6 LCN15 CD68 CD69 MEIKIN COPG2 LRRIQ4 MUC20 HLA-DRB5 RGL4 C11orf87 EBNA1BP2 CCNB3 AMTN UMOD PDZD9 CXorf65 CCL5 SLC22A13 CACNA1F NOL7 ARSF
MMP20 IZUMO1 COXFA4L3 LORICRIN STYXL2 PCDHGA9 SAPCD1 YIPF7 ROPN1B UBN1 OR2T8 SPRR2F FMO1 RNF227 PPDPFL UBE2L5 CATSPERT SCPPPQ1 DNAAF19 REELD1 C17orf114 H4C12 TMEM238L H3C14 MYMK
CFAP73 LMNTD1 ACSL5 CEBPZOS KCNAB1 C10orf67 ACTA1 MAG OR7C1 NXPE1 IRF8 LGALS7B GGT5 RHOXF2 GZMM MYH13 SLC9A2 CNGA4 LGSN LRRC73 CLDN22 CDS2 LENG9 INSRR C6orf118
C1QL3 CFAP45 LIPJ ATOH1 A3GALT2 COX6A2 PCDHGA4 CCL13 SLC22A24 ZC3H11D PTPN22 PLCL1 UBAC2 PRSS38 NT5C1B TAF7L SULT2A1 ZNF624 GLYATL3 KCNK4 RHPN1 SMKR1 TCEANC POF1B EFCAB3
UBQLNL C11orf91 ZNF112 CA5A DAW1 CASQ1 FAM151A LMX1B SFTA2 SYT5 SLC17A6 GJC2 FBXL19 UPK1A CALM1 ABI3 OTP KCNA3 SLC22A31 SLC38A8 GTF2H2 CTRB1 CD27 RGS4 ORM1
IGIP RBPJL PLA2G2C SEZ6L PTGS1 TMEM52B WNK4 OR6B1 PRDM1 LKAAEAR1 DCST1 CD226 PSTPIP1 TRAF3IP3 MAGEA2 RASGRF1 CPLX1 RSPH1 GRP SPX LDHC PLA2G10 FAM161B RNASE9 TWIST1
MSANTD1 CD86 COL11A2 TBC1D21 AQP3 ASAH2 MYL12A GPR50 ANKRD62 EPO A1CF APOH ITPR1 NUP153 FAM178B GCKR LHX6 PEX5L INAFM1 H2AZ2 BCDIN3D NEK2 SACK1H SAMD1 TMBIM4
EPHX1 EYA3 KCNN1 HMGCS1 SERP1 APCDD1L PA2G4 CRIM1 CHSY3 CREBBP RING1 OGFOD1 KPNB1 RASA2 ASS1 MKI67 PTGES3 WDR1 NDUFB2 DUSP16 CLCN5 VAMP8 ID4 ZNF385D SYNC
AMOTL2 SMARCB1

Decreased expression (104):
- MYL11 (myosin light chain 11)
- TINCR (TINCR ubiquitin domain containing)
- NME5 (NME/NM23 family member 5)
- KCNJ8 (potassium inwardly rectifying channel subfamily J member 8)
- EFNA1 (ephrin A1)
- DRP2 (dystrophin related protein 2)
- FRRS1 (ferric chelate reductase 1)
- SHD (Src homology 2 domain containing transforming protein D)
- TAX1BP1 (Tax1 binding protein 1)
- SPR (sepiapterin reductase)
- C2orf76 (chromosome 2 open reading frame 76)
- RPH3A (rabphilin 3A)
- PSD4 (pleckstrin and Sec7 domain containing 4)
- RDH16 (retinol dehydrogenase 16)
- ICAM5 (intercellular adhesion molecule 5)
- ZFP36 (ZFP36 zinc finger CCCH-type)
- IFT54 (intraflagellar transport 54)
- PPP1R3E (protein phosphatase 1 regulatory subunit 3E)
- GSTM3 (glutathione S-transferase mu 3)
- NXPH4 (neurexophilin 4)
- BORCS6 (BLOC-1 related complex subunit 6)
- SLC8B1 (solute carrier family 8 member B1)
- LINGO2 (leucine rich repeat and Ig domain containing 2)
- KIF13B (kinesin family member 13B)
- KLB (klotho beta)
- MUCL3 (mucin like 3)
- GDF3 (growth differentiation factor 3)
- DDTL (D-dopachrome tautomerase like)
- SPAG4 (sperm associated antigen 4)
- FIZ1 (FLT3 interacting zinc finger 1)
- C19orf47 (chromosome 19 open reading frame 47)
- RSPH14 (radial spoke head 14 homolog)
- ARHGAP9 (Rho GTPase activating protein 9)
- FCGR2A (Fc gamma receptor IIa)
- OR2A7 (olfactory receptor family 2 subfamily A member 7)
- SOX7 (SRY-box transcription factor 7)
- PROKR1 (prokineticin receptor 1)
- DNAJB7 (DnaJ heat shock protein family (Hsp40) member B7)
- MROH7 (maestro heat like repeat family member 7)
- NAT2 (N-acetyltransferase 2)
- SOWAHD (sosondowah ankyrin repeat domain family member D)
- ERICH6 (glutamate rich 6)
- MAN2A2 (mannosidase alpha class 2A member 2)
- ZNF546 (zinc finger protein 546)
- NKX1-2 (NK1 homeobox 2)
- NR6A1 (nuclear receptor subfamily 6 group A member 1)
- AGER (advanced glycosylation end-product specific receptor)
- TMED2 (transmembrane p24 trafficking protein 2)
- SNCB (synuclein beta)
- GRIN3A (glutamate ionotropic receptor NMDA type subunit 3A)
- LIME1 (Lck interacting transmembrane adaptor 1)
- VWA2 (von Willebrand factor A domain containing 2)
- CPN1 (carboxypeptidase N subunit 1)
- TGS1 (trimethylguanosine synthase 1)
- COL5A3 (collagen type V alpha 3 chain)
- TFAP2C (transcription factor AP-2 gamma)
- COMTD1 (catechol-O-methyltransferase domain containing 1)
- GAL3ST4 (galactose-3-O-sulfotransferase 4)
- SLC51B (SLC51 subunit beta)
- PTGDR (prostaglandin D2 receptor)
- LSR (lipolysis stimulated lipoprotein receptor)
- STAB2 (stabilin 2)
- C22orf23 (chromosome 22 open reading frame 23)
- MACROH2A1 (macroH2A.1 histone)
- TBL1XR1 (TBL1X/Y related 1)
- ERBB4 (erb-b2 receptor tyrosine kinase 4)
- HNRNPM (heterogeneous nuclear ribonucleoprotein M)
- FAM171A2 (family with sequence similarity 171 member A2)
- RAB17 (RAB17, member RAS oncogene family)
- SYT4 (synaptotagmin 4)
- CDYL (chromodomain Y like)
- RRAGB (Ras related GTP binding B)
- SULT1C2 (sulfotransferase family 1C member 2)
- ARMCX6 (armadillo repeat containing X-linked 6)
- MICALL1 (MICAL like 1)
- PPP6R3 (protein phosphatase 6 regulatory subunit 3)
- OSTC (oligosaccharyltransferase complex non-catalytic subunit)
- VIRMA (vir like m6A methyltransferase associated)
- POLM (DNA polymerase mu)
- CDK3 (cyclin dependent kinase 3)
- EXOC8 (exocyst complex component 8)
- LHCGR (luteinizing hormone/choriogonadotropin receptor)
- NUP37 (nucleoporin 37)
- YPEL2 (yippee like 2)
- NF1 (neurofibromin 1)
- TCF25 (TCF25 ribosome quality control complex subunit)
- MCM9 (minichromosome maintenance 9 homologous recombination repair factor)
- NT5DC1 (5'-nucleotidase domain containing 1)
- ZDHHC11 (zDHHC palmitoyltransferase 11)
- EFCAB14 (EF-hand calcium binding domain 14)
- B3GALNT1 (beta-1,3-N-acetylgalactosaminyltransferase 1 (Globoside blood group))
- AKAP6 (A-kinase anchoring protein 6)
- KIF24 (kinesin family member 24)
- TMEM74 (transmembrane protein 74)
- MIPOL1 (mirror-image polydactyly 1)
- PAPPA (pappalysin 1)
- METAP2 (methionyl aminopeptidase 2)
- CHMP1B (charged multivesicular body protein 1B)
- FKBP14 (FKBP prolyl isomerase 14)
- ST6GALNAC5 (ST6 N-acetylgalactosaminide alpha-2,6-sialyltransferase 5)
- CRB2 (crumbs cell polarity complex component 2)
- EEF1AKMT4 (EEF1A lysine methyltransferase 4)
- YWHAE (tyrosine 3-monooxygenase/tryptophan 5-monooxygenase activation protein epsilon)
- TMEFF1 (transmembrane protein with EGF like and two follistatin like domains 1)
